Set: GSK1059615_MIA PaCa-2
Species: Homo sapiens
Database: Harmonizome dataset Tahoe Therapeutics Tahoe 100M Perturbation Atlas
Description: GSK1059615 perturbation in MIA PaCa-2 cell line (Tahoe Therapeutics)
Set type: drug perturbation
Association: gene-drug perturbation associations by differential expression of gene following drug perturbation
Measurement: gene expression by RNA-seq

Increased expression (100):
SCD, ARHGAP5, HSP90AB1, ANXA1, PABPC1, MACF1, WARS1, WWTR1, EEF2, SLC38A2, AHNAK, EHBP1, RPS8, UAP1, LPIN1, TXNRD1, KTN1, RAI1, PHLDB2, CANX, TMEM41B, CLIP1, BIRC3, EREG, RPS6,
ENO1, PSD3, IBTK, SOD2, PHLDA1, GAPDH, ACACA, SMURF2, GOLGB1, TFPI, RACK1, RAB27B, HDLBP, ANK2, RPL37, COL5A2, MDM2, SLC4A7, HSPA8, FTH1, TPM4, IGF2BP2, SERPINA3, RPS23, RPLP0,
MAP4, CXCL8, EIF1, RAPH1, EEF1A1, IFIT2, HERC4, DYNC1H1, RPL12, RPS25, CYP51A1, IPO7, KLF6, ZBTB38, NPM1, ZKSCAN1, UBC, EEF1G, CAPN2, EPRS1, ACSS2, SNX9, RPL39, SEMA3C, VMP1,
RPL26, GPAT3, SGK1, DFFA, PLK2, RPS12, HMGCS1, TMF1, SEC31A, SLC38A1, XPOT, SFTPA2, PDGFC, SENP6, CSDE1, TNFRSF10B, ERRFI1, TTC3, EIF4G2, RPS13, ACTG1, EIF5, ANKRD50, MTHFD2, DNAJB1

Decreased expression (100):
GBE1 RAD51B IMMP2L PRELID2 TMSB10 TP63 IL1RAPL1 WSB1 CADM2 AGAP1 ZNF292 FMNL2 MT2A NFAT5 HIVEP3 DLG1 PIAS2 PTMA ERO1A PTK2 HSPA5 DPH6 TMSB4X SDK1 RAB7A
DENND1A FNIP1 LOXL2 RERE KDM4B ANKRD12 PNISR RUNX1 SMYD3 EXOC4 NEK10 BRWD1 TRA2A ADARB1 VIM PARD3 MT1X DST GNGT1 SLC25A37 EFNA5 ZDHHC14 LPP PTPRJ ECE1
RCOR1 PDE8A DPYD SLCO1B3 SRPK2 CAPRIN2 FUS RNF213 POU2F1 SMAD3 WDR45B TIMP2 BCKDHB RTTN CEP128 HNRNPH1 ACBD6 VCL KDM3A DIP2C TBC1D22A OGA DYRK1A SMURF1 SPIDR
NF1 CSMD3 TFRC HDAC9 ZMIZ1 ZNF217 ZMYND8 INTS6 PDE10A NSD2 RBM39 PRKCE FHIT CBFA2T2 STRN3 ASH1L PPP6R3 TTC28 PHIP GCNT2 TAS2R14 TNS3 MICAL3 NPAS2 GNAS
